CPC012 MCF7 6H-spb02303-10.0
Homo sapiens, Enrichr library LINCS L1000 Chem Pert

Set type: genes differentially expressed after treatment with a drug or compound
Resource: https://clue.io/

Up-regulated or higher (58):
- ATXN7L1 (ataxin 7 like 1)
- ASRGL1 (asparaginase and isoaspartyl peptidase 1)
- TLCD3A (TLC domain containing 3A)
- GTF2H3 (general transcription factor IIH subunit 3)
- BLK (BLK proto-oncogene, Src family tyrosine kinase)
- BUB1 (BUB1 mitotic checkpoint serine/threonine kinase)
- ASMT (acetylserotonin O-methyltransferase)
- CCDC144A (coiled-coil domain containing 144A)
- PAX4 (paired box 4)
- BTF3P11 (basic transcription factor 3 pseudogene 11)
- UTP25 (UTP25 small subunit processome component)
- BRAP (BRCA1 associated protein)
- PTK2B (protein tyrosine kinase 2 beta)
- ERAL1 (Era like 12S mitochondrial rRNA chaperone 1)
- GHR (growth hormone receptor)
- ADH5 (alcohol dehydrogenase 5 (class III), chi polypeptide)
- CDC42EP1 (CDC42 effector protein 1)
- DR1 (down-regulator of transcription 1)
- AMZ2 (archaelysin family metallopeptidase 2)
- ESR1 (estrogen receptor 1)
- SMNDC1 (survival motor neuron domain containing 1)
- CEP76 (centrosomal protein 76)
- ASPH (aspartate beta-hydroxylase)
- TCP11L1 (t-complex 11 like 1)
- ZC3H7B (zinc finger CCCH-type containing 7B)
- RFX5 (regulatory factor X5)
- SYNGR3 (synaptogyrin 3)
- CTRB2 (chymotrypsinogen B2)
- GRN (granulin precursor)
- AMT (aminomethyltransferase)
- C19orf53 (chromosome 19 open reading frame 53)
- BAHD1 (bromo adjacent homology domain containing 1)
- FBXL12 (F-box and leucine rich repeat protein 12)
- CCDC25 (coiled-coil domain containing 25)
- FLJ42627 (uncharacterized LOC645644)
- DNAH3 (dynein axonemal heavy chain 3)
- DHRS12 (dehydrogenase/reductase 12)
- AASS (aminoadipate-semialdehyde synthase)
- ABCC6 (ATP binding cassette subfamily C member 6)
- DCK (deoxycytidine kinase)
- NKAPD1 (NKAP domain containing 1)
- TCERG1 (transcription elongation regulator 1)
- AP3S2 (adaptor related protein complex 3 subunit sigma 2)
- KCNF1 (potassium voltage-gated channel modifier subfamily F member 1)
- VIPAS39 (VPS33B interacting protein, apical-basolateral polarity regulator, spe-39 homolog)
- ACVR1 (activin A receptor type 1)
- ELSPBP1 (epididymal sperm binding protein 1)
- APC2 (APC regulator of Wnt signaling pathway 2)
- PLS1 (plastin 1)
- APEH (acylaminoacyl-peptide hydrolase)
- ADGRB1 (adhesion G protein-coupled receptor B1)
- GADD45B (growth arrest and DNA damage inducible beta)
- PLCE1 (phospholipase C epsilon 1)
- CLDN7 (claudin 7)
- ABCA4 (ATP binding cassette subfamily A member 4)
- TRIM13 (tripartite motif containing 13)
- STIMATE (STIM activating enhancer)
- BIRC2 (baculoviral IAP repeat containing 2)

Down-regulated or lower (17):
APOE, IRF5, KRT5, PIP4K2A, YRDC, SYNRG, FFAR2, IMPDH1, EID1, TAX1BP1, PIP, ATXN2L, GSAP, FAM120A, RNASEH2A, OCEL1, TCF12
